# Gondii Virulence Rop16 Bmmc Invitro Stim 24Hr GSE140772 2

Organism: Mus musculus
Source: Enrichr library RNAseq Automatic GEO Signatures Mouse
Set type: genes differentially expressed between conditions of a GEO RNA-seq study

Up-regulated or higher (250):
1110038F14Rik, 1600014C10Rik, 9930111J21Rik1, Abcg3, Acod1, Actb, Apobec3, Arf6, Arhgap15, Arhgef3, Arid5a, Arid5b, Arl6ip1, Atm, Atp1b3, Atp8a1, Batf2, BC017643, Bst1, C1qb, C1qc, C1ra, C3, Calhm6, Casp4,
Ccdc71l, Ccnd1, Cd274, Cd40, Cd69, Cd74, Cd83, Cemip2, Cers6, Ciita, Clic4, Clic5, Cmpk2, Cnn3, Coxfa4l3, Crim1, Csrp1, Ctsc, Cxcl10, Cxcl9, Dbnl, Dhx58, Dram1, Dtx3l, Eeig1,
Eif2ak2, Eif4g3, Etv6, Fbxl5, Fcgr1, Fcgr3, Fcgr4, Fgl2, Flnb, Flot2, Flt1, Fzd7, Gbp2, Gbp3, Gbp4, Gbp5, Gbp6, Gbp7, Gbp8, Gbp9, Glipr2, Cycs, Gm12250, Gm42927, Gm4841,
Gm5431, Gnb4, Gsap, Guk1, Gvin1, Gvin2, Gvin3, Gvin4, H2-Aa, H2-Ab1, H2-DMa, H2-DMb1, H2-T22, H2-T23, H2-T24, Hcar2, Herc6, Higd1a, Hk1, Hspa2, Htt, I830077J02Rik, Icam1, Id2, Ifi203,
Ifi204, Ifi205, Ifi211, Ifi47, Ifit2, Igf2bp2, Igtp, Iigp1, Iigp1c, Ikzf2, Il12rb1, Il12rb2, Il15ra, Il18bp, Il18rap, Il1rn, Il2rg, Il4ra, Irf1, Irf8, Irgm1, Irgm2, Isg15, Itpr1, Jak3,
Jdp2, Katna1, Kif5c, Klrk1, Lacc1, Lbh, Lcp2, Lpp, Lrrc8c, Ly6a, Ly6e, Macroh2a1, Map4, Marcksl1, Me2, Mlkl, Mndal, Msi2, Mt1, Mt2, Mxd1, Myd88, Myo10, Naaa, Nampt,
Nfkbia, Nlrc5, Nod1, Nos2, Oas3, Oasl2, Pacs2, Parp11, Parp12, Parp14, Parp3, Parp9, Pdgfc, Pfkp, Phf11a, Phf11b, Phf11d, Pla2g4a, Plaat3, Pml, Pnp, Ppt1, Prkx, Pros1, Prr5l,
Psip1, Psma4, Psmb8, Psmb9, Psme1, Psme2, Ptgs2, Ptpn6, Ralgds, Rbbp8, Rbl1, Rhoh, Rmdn3, Rnase6, Zfp36, Rnf19b, Rnf213, Rrp12, Rubcnl, Samhd1, Secisbp2l, Sell, Sema4a, Sgcb, Slamf8,
Slc12a7, Slc23a2, Slc31a1, Slc7a2, Slco3a1, Slfn5, Socs3, Sod2, Sp110, St3gal5, St6galnac4, Stat1, Stat2, Stat3, Sting1, Stx11, Stx2, Tap1, Tapbp, Tapbpl, Tbkbp1, Tex14, Tgtp1, Tgtp2, Themis2,
Tifab, Tmem106a, Tmem140, Tmem229b, Tmem67, Tmod3, Tmsb10, Tnfrsf1a, Tnfsf10, Tor3a, Tpst1, Trafd1, Trex1, Trim21, Trim30a, Trim30c, Tulp3, Ubash3b, Ube2l6, Upp1, Usp18, Wars1, Wdr62, Zbp1, Zyx

Down-regulated or lower (250):
Pik3cg, Gdf15, Rilpl2, S100pbp, Mis18bp1, Gprc5b, Ssh2, Cpeb1, Rgs2, Fabp4, Mrtfb, Snx9, Cgnl1, Cdk20, Adss1, St18, Mxd4, Cd84, Zfyve28, Mmp9, Nptx1, Wwp1, Arhgap18, Lpar6, Nav1,
Dop1b, Trp53inp2, Atp6v1a, Arhgap6, Slc9a9, Hmga2, Arhgap26, Hpgds, Rps27a-ps3, Daglb, Xtbd1, Tecpr1, Acp3, Acsl3, ADSS, Rab7b, Ankrd28, Rnf150, Gabarapl1, Luc7l, Pde3b, Itgb3, Apobec1, Apbb2, Lhfpl2,
Creg2, Atp6v0d2, Clec4d, Pdp1, Cdk18, Xylt1, Csnk1e, Sirpb1c, Tgif1, Slc40a1, Dagla, Lipa, Oit3, Cdc25b, Mcoln3, Atp6v1c1, Zfp52, Ypel2, Ifrd1, Ptprs, Plin2, Actn1, Stab1, Fnip2, Ccsap,
Abcc3, Hs6st1, Gsta3, Gas6, Fam20c, Reps2, Tns1, Cd93, Nhsl3, 2510009E07Rik, Gclc, Gpcpd1, Frmd6, Jmjd1c, Mylip, Slc26a11, Atp8b4, Dhrs3, Aph1c, Blvra, Snx29, Sestd1, Shisa9, Samd8, Rcbtb2,
Fbxo32, Pcyt1a, Septin8, Slc16a10, Colec12, Arhgap24, Prmt2ip, Fads1, Abcb4, Frrs1, Mamdc2, Ttyh2, Galc, Ranbp10, Ifngr1, Calcrl, Slc12a6, Engase, Dennd4c, Gramd1b, Adgrl2, Ly9, Itsn1, Osgin1, Slc29a1,
Cd300lb, Dhx33, Sh3bgrl2, Cxcr4, Cav1, Arhgap19, S1pr1, Niban2, Otulinl, Eya1, Gstm1, Cd33, Antxr1, Knop1, Hsph1, Ptpn12, Slc6a8, Idh1, Gsr, Sirpa, Specc1, Kif3a, Cd28, Vsir, Sephs2,
Tle1, Tgfbi, Cd300ld, Ptgfrn, Pacc1, Cd300a, Cblb, Enc1, Synj2, Thbs1, Deptor, Arhgap10, Per3, Ank, Txnrd1, Trp53bp1, Ern1, Mmp12, Rin3, Adgre5, B4galt6, Gna12, Atp2b1, Dtx4, Ms4a4a,
Slc9a7, Lonrf3, Atosa, Ccl9, Arhgap22, Rnf149, Aldh6a1, Tpm1, Ankrd33b, Mpzl1, Klf9, Mfng, Nt5dc2, Rassf8, Mfap3l, Prkcb, Myo1f, Tnfrsf1b, Srxn1, Anxa1, Tacc2, Dnase1l1, Gdpd1, Mmp27, Fgd3,
Plxnc1, Ctsk, Gpr68, Tgfbr1, Adcy7, Sdc1, Tmem38b, Cat, Ugt1a7c, Tbc1d31, Skint3, Cd14, Padi2, C5ar1, Zdhhc14, Rnf128, Blnk, Gab1, Sort1, Cenpa, Tcp11l2, St6gal1, Gm10521, Gpr137b, Hvcn1,
Galnt6, Abhd12, Itga6, Tmbim1, Agap1, Sel1l3, Gadd45a, Rassf3, Man2a2, Abca1, Gsto1, Cav2, Tlr2, Nav2, Sqstm1, Flvcr1, Mindy1, Ivns1abp, Dkk2, Ms4a14, Itga8, Rasgrp3, Cipc, Ms4a7, Pam

Study: GSE140772
